# Benzethonium Chloride-30 mg/kg in Corn Oil-Rat-Liver-1d

Organism: Rattus norvegicus
Source: Enrichr library DrugMatrix
Set type: genes differentially expressed in rat or human cells and tissues after a compound
Resource: https://ntp.niehs.nih.gov/drugmatrix/

Up-regulated or higher (291):
Tfg, Pgm1, Atp5pb, Hspa13, Abhd2, Plbd2, Plaat3, Adora3, HIST1H4B, S100a9, Plrg1, Cldn3, Srd5a2, Tacr1, Rps19, Havcr1, Cmpk1, Orm1, Rad23b, Ndufa3, Ppp2r1b, Comt, Slc44a4, Tm4sf4, Ebpl,
Mrfap1, Hnrnpk, Nqo1, C1qc, Tmed2, Hsbp1, Arf5, C18h18orf32, Mgat2, Tmed9, Sec22b, Thada, Rps20, Isyna1, Ndufb11, Cops9, Mrps5, Tmem176a, Ctsl, Pcolce, Srm, Dstn, Vdac3, Srd5a1, Cyp2c22,
Col18a1, C4bpb, Hmga2, Mlec, Mrps7, Rpl12, Manf, Erp29, Klkb1, Fkbp1a, Ninj1, Tmem97, Tmed7, Itih4, Jagn1, Ppp1r3c, Cxxc5, Psmd2, Dgat2, Nptxr, Slc25a10, Arf4, Ssr4, Rbm8a, Serpina11,
Pnp, Rps8, Rps17, Gda, Tuba1b, C1s, Atp5mf, Ndufaf8, Plaa, Icam1, Retreg1, Ube2g2, Nipsnap3a, Mal2, Sod2, Gabarap, Dusp2, Selenof, Tprg1l, Fgb, Oaf, Cyb5b, Serping1, Echs1, Rpsa,
Vtn, Cideb, C2, Emc3, SULT1C1, Serp1, Ccdc47, Nomo1, Dnajc3, Stard10, Rpl29, Stap2, Rab5if, Tmem214, Nherf1, Hp, Lamp1, Serpina3n, Hsd17b6, Pecr, Cpb2, Tnfrsf9, Rack1, Slc38a4, Pgrmc2,
Uggt1, Myh9, Pabir1, Mrpl53, Phb2, Gtf2b, Pck2, Pts, Fkbp11, Ggcx, Cp, Mrps16, Mrps28, Snx3, Ddx6, Tmem9b, Derl1, Akap4, Ssr1, Dnpep, Ebp, A2m, Maob, Dynll1, Tsc22d1,
Pgap6, Glod5, Slc46a1, Kdelr2, Cdc50a, C4bpa, Slc35b4, Jak3, Dpagt1, Rtl8a, Mmp2, C1qbp, Slc38a3, Atp5mc3, Avpr1a, Sec11c, Rpl32, Selenoh, Hspa5, Lcn2, Itih3, Gmppa, Hnrnpa1, Pdia4, Clec4f,
Slc7a12, G3bp2, Ccl6, Bpnt1, Hnrnpm, Fndc3b, Banf1, Stt3b, Os9, Copg1, Uso1, Mxd4, Raly, Cfi, Sec23b, Nrbp2, Scp2, C13h1orf115, Sec11a, Ssr2, Gc, Cxcl1, Gck, Wdr83os, Kcna2,
Gdi2, Trim27, Copz1, Copa, Npc2, Csrp1, C3, Mrps12, Stat3, Rnd2, Tram1, Sdf2l1, Rrp7a, Smpd1, Nlgn2, Ccl22, P4hb, Pitpnb, Rps11, Cfl1, Ccz1, Lman1, Furin, Vmp1, Cd302,
Inhbe, Eef1b2, Canx, Gne, Lbp, Cyp7a1, Psma6, Upb1, Tmem256, Akr1d1, Nme2, Creld2, Rps10, Selenow, Yipf5, C17h6orf62-ps1, Eci3, Hmox1, HSD3B, Serpina10, Srsf5, Ptpn11, Bsg, Prkar2a, Slc22a18,
Gnpnat1, G0s2, Nnt, Tp53i13, Tmed10, Pdia3, RGD1565889, Gsap, Mrpl17, Tgm2, Clu, Popdc2, C1qb, Syvn1, Swi5, C1qa, Cnpy3, Rcl1, Plpp5, Nek6, Kdelr1, Magt1, C1h19orf12, Arl2bp, Galnt2,
Snw1, Krcc1, Polg2, Aspg, Park7, C9, Smim14, Tmem248, Ssr3, Spcs3, Acad8, Asgr1, Fmo5, Zeb1, Prxl2b, Slc16a1

Down-regulated or lower (309):
Aadac, Abcb11, Abcb6, Abcc2, Abhd14b, Abi1, Acaa2, Acadl, Acadm, Acads, Acadvl, Acat1, Acly, Acox1, Acox2, Acsl1, Acsl4, Adh1c, Adhfe1, Adi1, Adtrp, Agl, Ahcy, Akr1a1, Akr7a3,
Alad, Alb, Alcam, Aldh3a2, Aldh6a1, Amfr, Ang, Anpep, Aox1, Apcs, Apoa1, Apoa2, Apoc1, Apoe, Arhgef19, Asgr2, Asic3, Tat, Atp5f1a, Atp5f1c, Atp5po, Atp6ap2, Azgp1, Baat, Bckdhb,
Bkgd, Bola1, Ca3, Cavin3, Cd8b, Cdh1, Cdo1, Ces1c, Ces1e, Cisd1, Cmbl, Cmtr1, Cnppd1, Cops4, Cox5a, Cox7b, Cpt1a, Creg1, Crem, Crym, Csde1, Cstb, Ctsf, Ctsh, Cyb5a,
Cyp1a2, Cyp2c11, Cyp2c6, Cyp2e1, Cyp2f4, Cyp3a18, Cyp3a23-3a1, Cyp4f6, Cyp51, Dcxr, Ddc, Decr1, Depp1, Dhrs1, Dhtkd1, Diaph1, Dio1, Dnase1l3, Uox, Dpp4, Dpyd, Dpys, Echdc2, Egfr, Eif4g2,
Enpep, Enpp2, Ephx1, Ephx2, Etfb, Ethe1, Fabp1, Fabp7, Fads1, Fads2, Fahd2a, Fasn, Fbp1, Fbxo7, Fbxo9, Fetub, Fmo1, Ftcd, Fth1, G6pc1, Gamt, Gars1, Gbe1, Gckr, Gclc,
Gclm, Gjd2, Gk, Glyatl2, Gnmt, Grhpr, Gsta2, Gstm1, Gsta3, Gstt3, Haao, Hacl1, Hadh, Hand1, Hao2, Herpud1, Hmgcr, Hmgcs1, Hprt1, Hrg, Hsd17b10, Hsd17b2, Hspa8, Hspb3, Hspe1, Ibsp,
Id3, Inpp5b, Insig2, Insyn1, Isca2, Katnbl1, Khk, Kmt2b, Kynu, Lactb2, Lamp2, Ldha, Ldhal1, Lhpp, Lipc, LOC100125365, LOC120101643, LOC302085, LOC682398, Macrod1, Map2k5, Mat1a, Mbl1, Mcee, Me1,
Mgat4b, Mgmt, Mgst1, Mif, Mpc1, Mrpl16, Mrps25, Msmo1, Msrb1, Mtarc1, Mvd, Naxe, Ndufa5, Ndufb10, Ndufb8, Ndufv2, Nfe2l2, Nipsnap1, Nit1, Nit2, Nme3, Npm1, Nr1h4, Nrep, Nsdhl,
Nupr1, Osgin1, Otc, Pah, Pbld1, Pccb, Pck1, Pdia5, Pebp1, Pemt, Pgrmc1, Pklr, Plg, Pmvk, Pc, Pold4, Pon1, Ppp4r3a, Prdx1, Prkd3, Prodh1, Prodh2, Prph, Prpsap2, Psma4,
Psma5, Psmb3, Psmb4, Psmb7, Psmc2, Psmc4, Psme1, Psme4, Psmg1, Ptgis, Ptgr1, Pttg1ip, Pxmp2, Ran, Rarres2, Rbp1, Rcbtb2, Rdh16, Reep6, Retsat, RGD1309362, RGD1561181, RGD1565157, Rida, Rmnd5a,
Rnase4, Rpl10, Rpl39, Rpl6, Samm50, Sc5d, Sdhb, Sds, Secisbp2l, Selenbp1, Selenop, Sephs2, Serf2, Serpina3c, Serpind1, Slc10a1, Slc22a1, Slc25a30, Slc27a2, Slc2a2, Slc37a4, Slc38a2, Slc39a4, Slc66a2, Slc7a9,
Slco2b1, Smad5, Sod1, Sparc, Spp2, Stac3, Stbd1, Stmp1, Stradb, Sult1a1, Sult2a1, Tbca, Tcp1, Tent2, Tln2, Tmbim6, Tmem14c, Tnfsf12, Tpsb2, Tsku, Tst, Tubb4b, Ugdh, Ugp2, UGT1A6,
Ugt2b15, Unc5a, Urod, Use1, Vegfa, Wfdc2, Xpo7, Zfp36l1
